Organism: Mus musculus
Source: LncRNA2Target, expression changes after lncRNA knockdown or overexpression

Genes that go up (31):
- 1700019J19Rik (RIKEN cDNA 1700019J19 gene)
- 2310008N11Rik (RIKEN cDNA 2310008N11 gene)
- AI597479 (expressed sequence AI597479)
- Ap3b1 (adaptor-related protein complex 3, beta 1 subunit)
- Ccnb2-ps (cyclin B2, pseudogene)
- Cel (carboxyl ester lipase)
- Cmah (cytidine monophospho-N-acetylneuraminic acid hydroxylase)
- Cobl (cordon-bleu WH2 repeat)
- Eid2 (EP300 interacting inhibitor of differentiation 2)
- Fkbp3 (FK506 binding protein 3)
- Glb1l2 (galactosidase, beta 1-like 2)
- Gm11865 (predicted gene 11865)
- Gm13160 (predicted gene 13160)
- Gm13999 (predicted gene 13999)
- Gm17276 (predicted gene, 17276)
- Gm18292 (predicted gene, 18292)
- Gm18340 (predicted gene, 18340)
- Gm18609 (predicted gene, 18609)
- Gm46430 (predicted gene, 46430)
- Gm4936 (predicted gene 4936)
- Gm8935 (predicted pseudogene 8935)
- H2-Ab1 (histocompatibility 2, class II antigen A, beta 1)
- Heca (hdc homolog, cell cycle regulator)
- Kit (Kit proto-oncogene receptor tyrosine kinase)
- Lrig3 (leucine-rich repeats and immunoglobulin-like domains 3)
- Mapre2 (microtubule-associated protein, RP/EB family, member 2)
- Mir8106 (microRNA 8106)
- Or5af1 (olfactory receptor family 5 subfamily AF member 1)
- Psat1 (phosphoserine aminotransferase 1)
- Sgce (sarcoglycan, epsilon)
- Slc24a4 (solute carrier family 24 (sodium/potassium/calcium exchanger), member 4)

Genes that go down (11):
- B530045E10Rik (RIKEN cDNA B530045E10 gene)
- Ccdc180 (coiled-coil domain containing 180)
- Cd47 (CD47 antigen (Rh-related antigen, integrin-associated signal transducer))
- Fam20b (FAM20B, glycosaminoglycan xylosylkinase)
- Fas (Fas cell surface death receptor)
- Homer1 (homer scaffolding protein 1)
- Ift25 (intraflagellar transport 25)
- Pik3ap1 (phosphoinositide-3-kinase adaptor protein 1)
- Ptprj (protein tyrosine phosphatase receptor type J)
- Sgip1 (SH3-domain GRB2-like (endophilin) interacting protein 1)
- Tmlhe (trimethyllysine hydroxylase, epsilon)

Experiment: lncRNA166788 experiment 267
